Organism: Homo sapiens
Source: Harmonizome dataset Tahoe Therapeutics Tahoe 100M Perturbation Atlas
Set type: drug perturbation
Association: gene-drug perturbation associations by differential expression of gene following drug perturbation
Measurement: gene expression by RNA-seq

Increased expression (100):
- RPS16 (ribosomal protein S16)
- SERPINE1 (serpin family E member 1)
- ACTG1 (actin gamma 1)
- SRRM2 (serine/arginine repetitive matrix 2)
- SMAD3 (SMAD family member 3)
- SUPT5H (SPT5 homolog, DSIF elongation factor subunit)
- EIF1 (eukaryotic translation initiation factor 1)
- SEPTIN9 (septin 9)
- RPL35A (ribosomal protein L35a)
- KCNMA1 (potassium calcium-activated channel subfamily M alpha 1)
- SFTPA2 (surfactant protein A2)
- TNS3 (tensin 3)
- EEPD1 (endonuclease/exonuclease/phosphatase family domain containing 1)
- RPL11 (ribosomal protein L11)
- SDK1 (sidekick cell adhesion molecule 1)
- AKT2 (AKT serine/threonine kinase 2)
- PTMA (prothymosin alpha)
- COL18A1 (collagen type XVIII alpha 1 chain)
- NCOR2 (nuclear receptor corepressor 2)
- RPS6 (ribosomal protein S6)
- AFAP1 (actin filament associated protein 1)
- KMT2A (lysine methyltransferase 2A)
- EEF1A1 (eukaryotic translation elongation factor 1 alpha 1)
- RPL28 (ribosomal protein L28)
- FTL (ferritin light chain)
- IGF1R (insulin like growth factor 1 receptor)
- RNF213 (ring finger protein 213)
- RPL23 (ribosomal protein L23)
- NACA (nascent polypeptide associated complex subunit alpha)
- CDK19 (cyclin dependent kinase 19)
- RERE (arginine-glutamic acid dipeptide repeats)
- TRERF1 (transcriptional regulating factor 1)
- PLEC (plectin)
- HOXB3 (homeobox B3)
- RPS20 (ribosomal protein S20)
- FLNB (filamin B)
- ADM (adrenomedullin)
- RPL21 (ribosomal protein L21)
- HSPA8 (heat shock protein family A (Hsp70) member 8)
- S100A6 (S100 calcium binding protein A6)
- OGA (O-GlcNAcase)
- RPLP2 (ribosomal protein lateral stalk subunit P2)
- RPS3 (ribosomal protein S3)
- RPS8 (ribosomal protein S8)
- GOLGA4 (golgin A4)
- PABPC1 (poly(A) binding protein cytoplasmic 1)
- ECH1 (enoyl-CoA hydratase 1)
- MYH9 (myosin heavy chain 9)
- RNASE12 (ribonuclease A family member 12 (inactive))
- RPS19 (ribosomal protein S19)
- B2M (beta-2-microglobulin)
- SQSTM1 (sequestosome 1)
- RPL4 (ribosomal protein L4)
- ZMIZ1 (zinc finger MIZ-type containing 1)
- TPT1 (tumor protein, translationally-controlled 1)
- MED13L (mediator complex subunit 13L)
- TNRC6A (trinucleotide repeat containing adaptor 6A)
- ZCCHC7 (zinc finger CCHC-type containing 7)
- HSPG2 (heparan sulfate proteoglycan 2)
- HPCAL1 (hippocalcin like 1)
- LOC112694756 (uncharaterized LOC112694756)
- RNF145 (ring finger protein 145)
- GSE1 (Gse1 coiled-coil protein)
- BNIP3 (BCL2 interacting protein 3)
- ERGIC1 (endoplasmic reticulum-golgi intermediate compartment 1)
- ATXN1 (ataxin 1)
- PHF21A (PHD finger protein 21A)
- CTSD (cathepsin D)
- STEAP3 (STEAP3 metalloreductase)
- IFITM3 (interferon induced transmembrane protein 3)
- MYOF (myoferlin)
- PGK1 (phosphoglycerate kinase 1)
- RPL12 (ribosomal protein L12)
- EIF4B (eukaryotic translation initiation factor 4B)
- REV3L (REV3 like, DNA directed polymerase zeta catalytic subunit)
- VEGFA (vascular endothelial growth factor A)
- ECE1 (endothelin converting enzyme 1)
- MBNL2 (muscleblind like splicing regulator 2)
- L1CAM (L1 cell adhesion molecule)
- CNBP (CCHC-type zinc finger nucleic acid binding protein)
- TRIO (trio Rho guanine nucleotide exchange factor)
- ZNF292 (zinc finger protein 292)
- FBXO17 (F-box protein 17)
- GNPDA1 (glucosamine-6-phosphate deaminase 1)
- NUMA1 (nuclear mitotic apparatus protein 1)
- LUC7L3 (LUC7 like 3 pre-mRNA splicing factor)
- LARP1 (La ribonucleoprotein 1, translational regulator)
- RPS12 (ribosomal protein S12)
- CTBP2 (C-terminal binding protein 2)
- RPL37A (ribosomal protein L37a)
- RAD51B (RAD51 paralog B)
- RPL13A (ribosomal protein L13a)
- RPL37 (ribosomal protein L37)
- PHF3 (PHD finger protein 3)
- ZNF638 (zinc finger protein 638)
- HLA-A (major histocompatibility complex, class I, A)
- RPL34 (ribosomal protein L34)
- TTC3 (tetratricopeptide repeat domain 3)
- PRRC2C (proline rich coiled-coil 2C)
- PRELID2 (PRELI domain containing 2)

Decreased expression (100):
- VCL (vinculin)
- VIM (vimentin)
- ERRFI1 (ERBB receptor feedback inhibitor 1)
- TM4SF1 (transmembrane 4 L six family member 1)
- AKAP12 (A-kinase anchoring protein 12)
- MCL1 (MCL1 apoptosis regulator, BCL2 family member)
- SLC4A7 (solute carrier family 4 member 7)
- ITGB1 (integrin subunit beta 1)
- UBC (ubiquitin C)
- ITGA2 (integrin subunit alpha 2)
- RTN4 (reticulon 4)
- SPRED2 (sprouty related EVH1 domain containing 2)
- VMP1 (vacuole membrane protein 1)
- ELL2 (elongation factor for RNA polymerase II 2)
- HSP90AB1 (heat shock protein 90 alpha family class B member 1)
- EGR1 (early growth response 1)
- CD44 (CD44 molecule (IN blood group))
- BMAL2 (basic helix-loop-helix ARNT like 2)
- CSNK1A1 (casein kinase 1 alpha 1)
- HSPA5 (heat shock protein family A (Hsp70) member 5)
- NT5E (5'-nucleotidase ecto)
- JMJD1C (jumonji domain containing 1C)
- PHLDA1 (pleckstrin homology like domain family A member 1)
- TPM1 (tropomyosin 1)
- EXT1 (exostosin glycosyltransferase 1)
- ASPH (aspartate beta-hydroxylase)
- NCEH1 (neutral cholesterol ester hydrolase 1)
- RAP1B (RAP1B, member of RAS oncogene family)
- SCD (stearoyl-CoA desaturase)
- SLC35F3 (solute carrier family 35 member F3)
- SMURF2 (SMAD specific E3 ubiquitin protein ligase 2)
- BIRC3 (baculoviral IAP repeat containing 3)
- KLF7 (KLF transcription factor 7)
- RASAL2 (RAS protein activator like 2)
- GCNT2 (glucosaminyl (N-acetyl) transferase 2 (I blood group))
- AHNAK (AHNAK nucleoprotein)
- UBASH3B (ubiquitin associated and SH3 domain containing B)
- ACTN4 (actinin alpha 4)
- ZFAND3 (zinc finger AN1-type containing 3)
- IPO7 (importin 7)
- UAP1 (UDP-N-acetylglucosamine pyrophosphorylase 1)
- ARL6IP1 (ARL6 interacting reticulophagy regulator 1)
- TXNRD1 (thioredoxin reductase 1)
- KLF6 (KLF transcription factor 6)
- OSMR (oncostatin M receptor)
- RAB7A (RAB7A, member RAS oncogene family)
- DDAH1 (dimethylarginine dimethylaminohydrolase 1)
- ARHGAP29 (Rho GTPase activating protein 29)
- DGKD (diacylglycerol kinase delta)
- LOC102724023 (glutamine amidotransferase class 1 domain containing 3B)
- LDHA (lactate dehydrogenase A)
- JUN (Jun proto-oncogene, AP-1 transcription factor subunit)
- TFPI (tissue factor pathway inhibitor)
- ETS1 (ETS proto-oncogene 1, transcription factor)
- HMGA2 (high mobility group AT-hook 2)
- ZSWIM6 (zinc finger SWIM-type containing 6)
- XRCC5 (X-ray repair cross complementing 5)
- MSRB3 (methionine sulfoxide reductase B3)
- TMEM41B (transmembrane protein 41B)
- PPP3CA (protein phosphatase 3 catalytic subunit alpha)
- THSD4 (thrombospondin type 1 domain containing 4)
- NUP98 (nucleoporin 98 and 96 precursor)
- BIRC2 (baculoviral IAP repeat containing 2)
- SLC38A2 (solute carrier family 38 member 2)
- PITPNC1 (phosphatidylinositol transfer protein cytoplasmic 1)
- WWTR1 (WW domain containing transcription regulator 1)
- CDCP1 (CUB domain containing protein 1)
- TRIP12 (thyroid hormone receptor interactor 12)
- FOSL1 (FOS like 1, AP-1 transcription factor subunit)
- ATP13A3 (ATPase 13A3)
- ANGPTL4 (angiopoietin like 4)
- CD59 (CD59 molecule (CD59 blood group))
- MORF4L2 (mortality factor 4 like 2)
- IER3 (immediate early response 3)
- ZNF644 (zinc finger protein 644)
- FNDC3B (fibronectin type III domain containing 3B)
- MYO10 (myosin X)
- ITGAV (integrin subunit alpha V)
- CALM2 (calmodulin 2)
- MYO1E (myosin IE)
- IGF2BP3 (insulin like growth factor 2 mRNA binding protein 3)
- SEC14L1 (SEC14 like lipid binding 1)
- IL6ST (interleukin 6 cytokine family signal transducer)
- NABP1 (nucleic acid binding protein 1)
- FHL2 (four and a half LIM domains 2)
- ACTR2 (actin related protein 2)
- F2RL1 (F2R like trypsin receptor 1)
- HDAC9 (histone deacetylase 9)
- LUZP1 (leucine zipper protein 1)
- PDLIM5 (PDZ and LIM domain 5)
- TM9SF3 (transmembrane 9 superfamily member 3)
- SPAG9 (sperm associated antigen 9)
- RSU1 (Ras suppressor protein 1)
- MT2A (metallothionein 2A)
- HSP90AA1 (heat shock protein 90 alpha family class A member 1)
- ACTR3 (actin related protein 3)
- EIF4G2 (eukaryotic translation initiation factor 4 gamma 2)
- CALM1 (calmodulin 1)
- CARD18 (caspase recruitment domain family member 18)
- STK17A (serine/threonine kinase 17a)

Gene set: Cabozantinib (S-malate)_PANC-1
Cabozantinib (S-malate) perturbation in PANC-1 cell line (Tahoe Therapeutics)
